Genes Down-Regulated In Mouse Microglia During Accelerated Aging PMID26001565
Mus musculus, Enrichr library HDSigDB Mouse 2021

Study: PMID:26001565
Set type: gene signatures collected for Huntington's disease research
Resource: https://www.hdinhd.org/

Genes (150):
Abcb4 Adra2a Amigo1 Ap3m2 Armc3 Asb2 Atp2c1 Bbs9 Bcl9l Btbd1 Btbd3 Btg2 Calm2 Cask Ccr5 Ccr6 Cd164 Cdk5r1 Cdkn2aip Cep170 Cep68 Chn2 Ckb Cmtm6 Ctnnd2
Cttnbp2nl Cx3cr1 Ddah2 Dip2b Dock4 Dusp7 Ebf3 Elmo1 Eloc Epn2 Ets1 Fez2 Gab1 Ggta1 Gimap1 Gimap6 Gmpr2 Gnb4 Gnpda2 Golm1 Gprasp1 Hbegf Hhex Hlf Hpgd
Idh2 Il16 Il17ra Itga9 Ivns1abp Jam2 Jam3 Kbtbd7 Kctd12 Khdrbs3 Klf7 Klhl7 Klhl9 Lims1 Lrba Magee1 Mapk14 Mbnl1 Mbnl2 Med26 Mfng Mical3 Mkrn1 Msrb2 Myo1b
Nfatc1 Nfia Nid2 Nrarp Numb P2ry12 P2ry13 Pak1 Pard3b Pdlim4 Pdlim5 Peli2 Pigc Pip4k2a Plcl2 Plpp6 Ppm1l Ppp1r2 Ppp3ca Prkab1 Prkce Ptger3 Rab33b Rab3ip Rab6b
Rasgrp3 Rbbp6 Reep5 Rnase4 Rnf167 Rras2 Sall1 Sall2 Samsn1 Sema4b Sema6d Serinc3 Serpinf1 Sesn1 Sft2d2 Slc24a3 Slc2a5 Slc35e3 Slc40a1 Slc44a2 Slco2b1 Slmap Smpdl3b Snn St3gal6
Stk17b Stk26 Tcf4 Tcf7l2 Tdrkh Tgfbr1 Tjp1 Tmem135 Tmem263 Tnrc6b Tppp Trim2 Trim36 Trim65 Tspan13 Tspyl1 Tuba1a Tubb2a Txnip Upk1b Zc3h15 Zcchc14 Zfp30 Zfp37 Zmpste24
